Organism: Homo sapiens
Source: Enrichr library Sciplex Drug Perturbation Signatures 2025
Set type: genes differentially expressed after treatment with a drug or compound
Resource: https://jaspar.elixir.no/

Up-regulated or higher (499):
KAT6B, UBE2I, GALNT10, CELF1, ATP5F1E, ASPSCR1, ASF1B, STK38, CEACAM6, TRAK1, BICDL2, RPLP0, GNA11, TMOD3, CRKL, LZIC, RPS14, NARS1, MTCH2, NUP160, FOXO3, TMEM120B, TNRC6B, ABCC5, EHMT1,
TESK2, TOP2B, PSMB4, RPL15, TLK1, RPS17, FAM168A, CLIP1, SENP2, KDM5B, E2F3, DENND10, WDR1, KRT81, CXXC5, ATXN7L1, GRAMD1A, CEP250, CAPZB, KRT19, TUBD1, PPP1CA, RPL36AL, ELOB, SP3,
ERBB4, WDR12, RNFT1, RPL7A, MPPED2, UST, CBFB, TENT2, PHIP, RHOBTB3, TRIM33, H1-10, PPM1H, MED13, CENPI, UTP23, WWOX, SUGP2, SQSTM1, MAP4K3, PJA2, CUX1, GATA3, TPM4, MDM2,
SEPTIN6, ENOSF1, CKAP4, SPAG9, SCAF8, STIM2, ATF5, CALM1, RPS18, THSD4, CBFA2T2, NECTIN2, PPP1R7, ST6GALNAC2, PRSS23, SLTM, SPPL3, ZFYVE1, CDC14A, KRI1, BTBD7, BAZ2A, ATP6V0D1, AGAP3, TLK2,
BMPR2, CTTN, SLC23A1, LTBP1, CCDC170, FGF13, RPL37A, LUC7L, RPS24, PSMB1, PSMD2, LRRC58, CDR2, MCM5, NMD3, MUC5B, YWHAE, RERE, LMBR1, MYO9A, ST14, TADA3, YME1L1, NFATC2IP, PTK7,
VPS72, RPLP1, FOXK2, ELAPOR1, LAMA4, CC2D1A, UBE4B, USP7, ARL8B, WAC, GPRC5A, ZNF592, TYK2, OPHN1, PRUNE1, AURKAIP1, DNM1, METTL16, CEP85, CASTOR2, RTN3, OCIAD1, PREX1, PI4KA, DDB1,
KRTAP11-1, CHMP2A, CDH15, ACER3, MYO1D, USP8, DENND1B, SMAD3, ADAMTS19, PLXDC2, PLXNB1, HSPB1, SPOP, YJU2B, DCAF5, SLC25A1, SLC25A5, COX5B, PPP2R3A, FGF12, CD151, DVL3, MLPH, NOCT, THRAP3,
IMMP2L, BRWD1, MTSS1, RPL29, NUMB, ITGB5, ILKAP, LGALS3, PACS1, RPL31, IGFBP5, UBB, ACTN4, RBL1, ABCB8, MRTFA, LRP1B, CORO1B, SASH1, ZNF708, PPDPF, CAPN7, NUBPL, TMCC1, RAD9A,
SUSD6, HECTD1, KRT18, TXLNA, KRT80, UGDH, TSC22D1, EEIG1, CCND1, HERC1, MAU2, S100A11, SLA2, ARMH3, ZNF385B, ATP6AP1, RBM4, SHANK2, DNAJC5, ATP5F1D, LOC112694756, PRKRIP1, EPCAM, ZXDC, RPL39,
SNRPB, PRKCH, DLST, ATP5MF, SACK1B, RPL7, COA8, FLII, IGBP1, RBM28, ADNP, FTH1, RORA, HIPK1, IPO4, CLIC3, SYNCRIP, ASAP2, CHLSN, CUEDC1, WDR20, GABPB1, RHOA, CUL2, RPS10,
HECW2, MDK, LARGE1, IRAK1, BCL9L, IREB2, MAPK14, SPINT2, OSBPL9, ENO1, HIVEP3, SSH2, RFC2, MALRD1, COG4, DDI2, TOB1, ABHD11, CAMK2D, PPM1D, IL17RA, PHPT1, ZNF106, PCNX1, GPBP1L1,
NUFIP2, H3-3B, UFC1, CLOCK, XKR6, PRRT3, BOLA1, EIF3A, ILRUN, UBL4A, TMTC2, SNX9, HIF1A, ENOX2, PTMA, FIG4, MAGT1, CCSER2, RB1, PRKCSH, COL4A5, PHACTR2, N4BP3, USP9X, UBE2B,
RPS29, UBC, DPP3, CACUL1, FBL, MVK, MYOF, GPHRA, GPC6, MAVS, DDX42, PHB2, SRGAP1, ZFYVE16, RALGAPA1, CRY1, RPS5, GTF2IRD1, LRRC1, FLNA, SURF4, EYA2, PLPP1, TRIM13, ARMC1,
PLEKHH1, SLC43A2, PALLD, CDC42, DOCK6, NSA2, NBEAL1, SPTSSB, STARD10, RMND1, NECAB1, FKBP4, PLD3, LASP1, TNRC6C, STC2, DNMBP, ETF1, GNPDA1, SRPK2, FBP1, DNPEP, IGSF1, FAXDC2, ALG3,
ACVR1, ARHGAP32, KLHL8, GOLGA2, SOS2, RPL30, BICD1, RABEP1, NCOA4, ROCK2, HIGD2A, KDM6A, COPE, TFF3, ARSG, RARS1, VCF1, ATP5MJ, RRBP1, PAFAH1B1, KRT8, RPL8, NIPSNAP2, ABHD18, EPB41L1,
NOL10, FDPS, KMT5B, RFX2, RPL5, PSMD1, RAB7A, EPHA4, FIGN, PHC3, CDT1, HDGF, MEGF9, CHMP1A, ELOF1, SERINC3, MRPL36, TPI1, SNTB2, SIPA1L3, DTNB, GAPDH, CD2AP, SOX4, RPL7L1,
CNNM2, PAFAH1B3, TAOK1, EP400, ESRRA, MEIS1, RPL19, TMEM87B, MPP2, FBXO11, RHOC, RPL35A, RPS21, MYO1E, SERINC5, GLG1, MRPL3, RPL18, SFI1, ZFAT, SHPRH, LSG1, NUCKS1, ITGB6, TNRC18,
SKAP2, SLC11A2, MSI2, RSRC1, KAT7, PGR, SSBP4, PKM, CUTA, RAN, ELOVL6, BABAM2, SEZ6L2, RPL32, ZNF609, CDPF1, NUP133, COX7A2, MTR, TRAPPC9, PSMC2, TACR1, SLC12A2, GALNT15, PTTG1IP,
CSNK2A2, NBEAL2, GIPC1, LSM14A, ZNF217, SLC2A13, HS3ST5, INPP4B, SHOC2, MGP, DDX6, RPS2, SLC39A11, ARHGEF28, KDM2A, PTPRK, CNOT1, COX4I1, RPS15, ZCCHC8, PPP2R2D, LY6E, BCAS3, EPHA6, COXFA4,
SULT2B1, TRIO, TMSB10, EMC2, MARK3, DCUN1D4, BLVRB, POM121, VAV2, ZFP36L2, NDUFB7, ABAT, ZSWIM5, PITPNC1, RPL28, RPS4X, B3GALNT2, DSTN, AHCYL1, MPZ, APPBP2, GPR157, CAV1, RPS3

Down-regulated or lower (498):
NOTCH2, WDR59, ELF2, CD63, HERC2, GPBP1, BRIP1, HSP90B1, SLC25A3, SYNE2, CRYBG1, TRIM56, HMMR, CCDC91, KIF11, PLEKHA6, TBK1, PTP4A2, ISG15, UBR5, POLE, RFX7, MEF2A, CENPK, THOC2,
ATP6V1G1, ALG8, TEX2, PMEPA1, CBX5, PBX3, CAND1, SCD5, KIAA1958, PHF21A, EEF1B2, SHTN1, GATAD2B, LONRF2, CLDN7, SRSF4, RPS7, TRIM44, DIAPH3, SNRPD2, SNX24, PSPC1, HS3ST3A1, STRN3, NAP1L1,
SMC4, CHEK2, CBL, FKBP3, LRCH1, CAMSAP2, RPS6, PCCA, ZNF292, ITPRID2, FAM174B, SERPINA2, SPRED2, PRSS8, HACD2, ZMYND8, GPATCH8, MAPKAP1, RPL12, EPS15, BPTF, AGR2, RASAL2, GREB1, NR3C1,
SF1, TMEM164, PRKDC, MAGI3, IFI6, APBB2, APP, AFF4, TSEN2, GFRA1, BLTP1, TCF12, NCOA2, OAS3, EXOC6B, ATP9A, CENPB, TPT1, ARMC9, RAB11FIP3, FAU, PRRC2B, HERC4, TNPO2, RNF130,
MB21D2, OSBPL8, RBBP6, GSE1, MAPK9, SENP6, HDLBP, STT3B, CDC73, NAALADL2, EPRS1, PARD6B, DEK, EMCN, SYT1, MRPL41, RAB11FIP1, LARP1B, SUCO, NT5C2, LRBA, GNPTAB, COA1, NRIP1, RAD51C,
ACTR2, PCDH7, MAPK6, CTSD, ZFP64, SLC6A4, CFDP1, KDM3B, VDAC2, GIGYF2, TTC28, JMJD1C, SLC35E1, FER, H2AZ2, GPATCH2, LRP10, SON, CENPP, MARCHF6, RNF216, AVL9, ABCA12, DBF4, MACF1,
TRPS1, POLR2A, SND1, MTPN, STAT1, NOP58, TULP3, SRRM1, PSME1, ASAP1, DHX32, XPO1, CREB1, FBXL18, TSPAN15, NPAS3, NCKAP5, AGGF1, BRCA2, AK1, NAA25, LARP1, GON4L, MRPS34, NUP98,
KCNK1, FKBP8, RBPMS, MECOM, QTMAN, CASK, HOOK3, ABR, RBM15, GNAQ, TRIQK, MKLN1, CHD6, RBMX, MKI67, MED12L, MUC16, ITGB4, CSNK1G3, ELP2, RAD21, VWA8, ERC1, GLI3, CTNND2,
PIK3R1, FBXL17, FZR1, NBEA, KPNA2, BDP1, ESRP1, SIPA1L1, TPD52, SNRNP200, NCAPG2, HSP90AA1, KSR2, TATDN1, TAMM41, H2BC5, KMT2D, RPL23A, DLGAP5, PPP2R2A, NAV1, TMF1, NCOA3, BSG, ASPM,
TAF2, PIEZO1, IBTK, CYB561, PPIB, PDS5B, CAMK1D, HNRNPU, APLP2, MGMT, MAN1A2, SLF2, TPD52L1, PTBP2, R3HDM2, EML4, TBL1X, EMP2, PREPL, EGFL7, HSDL2, ARID4B, CTNNA1, PLCB4, SYTL2,
ABL1, RNF213, RABGAP1L, SET, OSBPL10, AGAP1, PPM1E, OLA1, CEP128, DIAPH2, SETX, TNK2, MGAT5, HNRNPF, ARID1B, MAML3, IFNAR1, ZFHX3, ATRN, TMPO, MAST4, RCOR1, ZNF518A, ILF3, MREG,
TM9SF3, PLEC, POGZ, FARS2, ZRANB3, HSPA5, DCDC2, NPEPPS, VPS25, ABCA5, EXOC4, COBLL1, MTA3, CA12, MACC1, SLC38A1, RNASE1, SETD5, DNAAF9, IGF1R, RHBDD3, ARID5B, ANO10, XYLT1, TRPM7,
CSNK1A1, DSPP, MACROD1, SERP1, MED14, CDK5RAP2, HMCN1, EIF4G1, UBA2, NSMCE2, KCNK6, NR6A1, TASP1, NDUFAB1, REV3L, AGO2, TXN2, AREL1, ZFAND3, USP22, SCAMP3, TIAM1, NAA15, GNA12, SRGAP2,
ZNF804B, CLDN3, DOCK9, ADAMTS17, ZFC3H1, MACROD2, VTI1A, EIF4G3, AK3, NAP1L4, ARID1A, CDC42SE2, IER3, CALR, MTMR3, USP37, SGCG, TGOLN2, SPTLC2, MDN1, PER2, PAWR, CMSS1, BASP1, CDV3,
TMBIM6, HELZ2, GNAS, LPCAT1, ELK4, LRIF1, ATAD2, RSF1, PRPF3, SLC1A5, RAP1A, MIDEAS, DENND1A, PHYKPL, UBE2G1, NAA35, UBE4A, DTNA, ABHD3, OSGIN2, MYH9, SDCCAG8, PABPC1, LRCH3, CMC2,
ZNF107, JARID2, RPL35, TUG1, ARB2A, CARNMT1, PLCB1, ADGRG6, PLEKHA5, ZNF652, PDS5A, SPPL2A, TBC1D9, SAPCD2, BLTP3B, CLTC, DST, ANKS1B, TSC22D2, LUZP1, SMIM14, CSDE1, PHF14, SPIDR, PRPF40A,
HNRNPA2B1, SPTBN1, RFWD3, ASCC3, BCAS1, SERPINA3, KIF2A, VMP1, CDK13, DCAKD, TTF2, SFXN5, TCF25, IFITM3, TGFB2, MAP3K20, PRPF6, KMT2C, KIF3B, STK39, CPT1A, SDK1, MYO5C, ARL3, NCOR1,
SLK, ADGRV1, DSCAM, FKBP5, LDLR, ATP2A2, PARP14, TFF1, UBE2H, CELSR2, SMYD3, ADAR, SCLT1, PRLR, SMARCAD1, COL18A1, TBC1D1, FAM120A, VKORC1L1, PKP4, ZNF318, WDFY3, ERBIN, GOLGB1, SCD,
NRCAM, USP25, GNAI2, SLC7A2, QSER1, EVL, RPS15A, HNRNPLL, RPL27, MCM6, UBTF, EPB41L5, ATP6V1D, BIRC6, SLC9A7, NFATC2, NALF1, URGCP, LGALS3BP, SLCO3A1, BMP7, ZNF638, REPS1, NCAM2, SEMA3C,
ZNRF1, CPEB3, CENPF, TANC2, YY1, ENSA, ZC3HAV1, SLC35D4, TMEM150C, EIF2AK2, COG5, DICER1, TOP2A, PIP4K2A, RABL6, DDX56, RCC1L, PTPN11, RXRA, ARHGAP24, ATG7, PKN2, PRR11

Set: MCF7 FASUDIL 100NM 24H
